# SELENOO

Organism: Homo sapiens
Source: CM4AI KOLF21J CRISPRi Gene Perturbation Atlas, Harmonizome

Up-regulated genes (227):
ACOT12, ADGRE3, ADRB1, ADRB2, AGT, AK7, ALB, ALOX15, ANKAR, ANKRD34B, ANKRD53, ANKS4B, APOA2, APOA5, APOBEC4, APOH, ARHGAP36, ARX, ATP10B, ATP8B4, AUH, B3GALT2, BANF2, BSN, BTBD16,
C17orf113, C1orf87, C1QL3, C1QTNF1, C1QTNF9, C3orf22, CACNG3, CACNG7, CASP4, CBFA2T3, CCR7, CD247, CDHR4, CEACAM1, CELF3, CFAP61, CFAP97D2, CHLSN, CIITA, COL6A5, CPHXL, CSF1R, CTSS, CUTA, CXCL2,
CYP2F1, DIRAS3, DOK2, DRD3, DSC1, DSG3, EDDM3A, EDN2, EID2B, EIF4E3, ELF1, ENGASE, ERAP2, ERICH5, F11, FAM131C, FAM170A, FAM228A, FBXO39, FBXO40, FCER1G, FOXG1, FPR1, GAS2L2, GBP6,
GFI1, GHITM, GIGYF1, GJB7, GOLGA6A, GOLGA8K, GPR179, GPR85, GPRC6A, HLA-DPA1, HLTF, HMGB3, HPCAL4, HPGD, IGDCC4, IGFL2, IGFL4, IGIP, IL18R1, IL1A, ISM2, JSRP1, KCNK15, KLK14, LAMB4,
LILRA2, LOC114841035, LPA, LRRD1, LY6H, LY6K, MAB21L2, MAGEC3, MEIKIN, MEIOSIN, MITF, MMP14, MRPL45, MS4A4A, MSANTD1, MTERF1, MUC5B, MUSK, MYL7, NEUROD1, NIPAL4, NKAIN2, NOTUM, NPFF, NRROS,
OASL, OLFML1, OPRK1, OPTC, OR10G3, OR14A16, OR14A2, OR2AT4, OR51B5, OR56B1, OR8D4, OTP, OTUD6A, PARD3, PAX7, PHYHIP, PLA2G12B, PODNL1, POLR3K, PON1, PROKR1, PRSS36, PSTPIP1, PTGER1, PTGER2,
PWWP2A, RAPSN, RASA4, RASA4B, RASSF10, RBBP8NL, REG1A, RGL1, RGL4, RNASE6, RNF114, RPS6KL1, RSPO3, SCML4, SEPTIN12, SEPTIN14, SERPINB2, SERPINB7, SERTM1, SH2B3, SIGLEC7, SLA2, SLC25A19, SLC25A41, SLC47A2,
SLC6A20, SLC6A9, SLX1A, SMCO3, SMIM5, SOWAHB, SP6, SPAAR, SPAG8, SPATA13, SSTR1, STAP2, SULT1C2, SUPT20HL2, SYCP1, TBC1D21, TBXA2R, TCERG1L, TEKT5, TFE3, THEM5, THEMIS, TMEM235, TMEM256, TMEM82,
TNFRSF9, TPTE, TREML1, TRIM15, TRIM26, TSEN34, TTC29, TUBB8, TUT4, UGP2, UGT2A1, UNC13C, VAX2, VWA1, WDR17, WFDC1, WFDC13, WFIKKN2, YES1, ZBTB46, ZCCHC12, ZEB2, ZGLP1, ZNF479, ZNF665,
ZNF814, ZNG1F
